# CPC013 HCC515 6H-s1367-10.0

Organism: Homo sapiens
Source: Enrichr library LINCS L1000 Chem Pert
Set type: genes differentially expressed after treatment with a drug or compound
Resource: https://clue.io/

Up-regulated or higher (115):
ABI2, ACTB, AGBL5, ALDH9A1, AMDHD2, ANGPT2, APBA1, APOBEC3A, APOC4, APOE, ARID3B, ARL4C, ASGR2, ATN1, AUP1, AVIL, BCL6, BICD2, BTD, CA4, CAD, CAPRIN1, CBLB, CBR3, CCL17,
CD28, CD44, CD55, CD8B, CDK16, CEP63, CHD7, CHRDL1, CNOT8, COG7, COQ8A, CTRL, CUL4B, CUL5, DDX19A, DDX28, DICER1, DLD, DNAH3, DNASE1L1, DNASE1L2, DOCK9, EXT1, FAM131B, FBXO24,
FBXO5, FEV, FZR1, GET1, GGT1, GJB3, GMFB, GNB5, GPRASP3, GYG2, H2BC5, H4C4, HDAC6, HEMK1, HHLA1, HTR3A, IFT22, IGF1R, IGFBP1, IL16, INTS9, IVD, KCNN2, KRAS, KRT31,
LINC00588, MAP2K2, MEIS3P1, MT1G, MTMR7, MYO1F, NBR1, NCR1, NCR3, NDUFS3, NPRL3, NRXN2, ODR4, OGFOD2, OR10J1, P4HA2, PARM1, PEBP1, POLR2I, POU4F2, PPID, PPP2R5D, PTK2B, PTPN13, RACK1,
RIPOR1, RPL23AP7, SESN1, TCF12, TDRD3, THAP12, TLE6, TNFAIP8, TRAPPC13, TSR3, ZNF10, ZNF132, ZNF821, ZSCAN5A, ZSWIM1

Down-regulated or lower (64):
CENPS ARHGAP25 AGL DCAF6 ABHD2 DPM3 PMS2P3 NFIB ID3 ID4 RRN3 RASA1 PUM2 ARHGAP26 FZD7 KIF14 JPT2 PAX8 SCAND1 EDA SYNE2 DAXX EPHA7 CDHR1 AKAP13
EPHA3 ANKRD12 INHBA TFDP1 BMP1 CD81 SNX6 PCMT1 CBX1 RNF39 IFNGR1 APEH UBE3C CIB2 HESX1 CIZ1 ANKRA2 DLEC1 CLN3 CAPRIN2 WDR26 CLTA DDRGK1 DPF2 MYDGF
BRAP ERC2-IT1 CASP3 EGFR CDC42 DNASE2 RAE1 DHX29 CHCHD7 CUL9 SMG7-AS1 TMEM63A GRM8 NPAS1
